Organism: Homo sapiens
Source: Harmonizome dataset LINCS L1000 CMAP Signatures of Differentially Expressed Genes for Small Molecules
Set type: small molecule perturbation
Association: gene-small molecule associations by differential expression of gene following small molecule perturbation
Measurement: gene expression by L1000 assay

Increased expression (132):
ZNF423, PRR15L, A2M, PRKCB, ACKR3, CSTA, KCNJ2, TMEM35A, SERPING1, RGCC, CD93, CILP, GULP1, IGFBP2, SUSD4, PBX1, PCSK1, DMXL2, VNN1, PRKAR2B, ATP2A3, RGS5, INA, MNDA, MMP12,
FGFR3, RARRES2, GLUL, FGR, TPD52L1, AQP1, VTCN1, BLNK, TRDV3, LYZ, LTA4H, TNS1, RNF167, PARM1, CFD, 1060P11.3, TNFRSF21, SERPINF1, LCN2, HLA-DQA1, MAN1A1, TSPAN31, FHL1, ADA2, MMP9,
BTG2, EFEMP1, PLVAP, ISYNA1, SCG2, CHGB, CHST1, RAPGEF5, ADIRF, GSN, DCN, CPE, C7, TRD, EIF5A, GPM6A, S100A9, CYBB, ADH1B, WFDC1, COL4A5, SCNN1A, CCND2, REG1A, GM2A,
CA2, IDS, MXRA5, HBB, COL3A1, S100A8, CADM1, ROBO1, DPT, CEACAM6, GPM6B, LIMCH1, NEBL, WDR7, IRF6, LMO3, IGFBP5, CAV1, TPSAB1, NUPR1, MARCHF2, OLFM4, AOC3, ALDH5A1, CAV2,
SST, FOXF1, ACP3, GPC4, PEG3, OS9, CKB, CPM, TYROBP, SULF1, COL1A2, TMEM158, ALOX5, EGFL6, TPSB2, LTBP1, SPARCL1, HSD11B1, CFB, MAOA, TMEM47, RTN1, NCF2, STAR, COLEC12,
NMU, CEACAM7, FLRT2, KCNK3, MEIS2, JCAD, FCER1G

Decreased expression (161):
TNPO1, SLC7A1, DEFB1, HSPA8, FKBP11, FOXJ3, DNAJA1, IER5, PDLIM5, GADD45B, HOXC6, CCNA2, HOXA5, WEE1, TMEM243, STXBP1, OXTR, SOX9, FOSL1, NFIL3, MYC, NXT1, DNAJB1, HMOX1, PHLDA1,
MTCL1, DKK1, USP1, TBP, UAP1, NFKBIA, WIPF2, BLCAP, EIF4A3, DDIT4, F2RL1, BRPF1, SEC24A, WDR82, TIPARP, CXCL14, ID2, CXCL8, TMEM11, INSIG1, BAMBI, SLC20A1, NUP98, PLK1, KRT14,
SLC5A3, YTHDF1, TLE1, CD59, NAV3, ADM, PLIN2, HK1, RCHY1, ANK3, SCML1, TSC22D2, POLE2, HOXA10, MAPK6, SUV39H1, CDK7, SMAD7, SACS, IGFBP4, FHL2, PDGFA, MET, ARPC5L, ZBTB38,
SYNJ2, CDC25A, PPIF, TNFRSF10B, PAX8, CBFB, CA12, FABP5, TM4SF1, BAG3, GRB10, DBF4, XBP1, GRWD1, BAG5, AKAP12, BST2, CDKN1B, RBM14, DLC1, BHLHE40, IDI1, NET1, ARMCX6, KLF6,
RCAN1, TOB2, LOX, SFN, ABCF3, UGCG, KIF14, MCL1, IER2, JUN, NUP62, EZH2, PARP2, HTR2B, BIN1, MAP2K3, IER3, ARID4B, RAE1, AMD1, ECI2, SETD5, PFKP, RPS11, RBM7,
NRIP1, TEX30, IMPDH2, SPRY2, DYRK1A, ACBD3, CKS2, DUSP5, MARCKSL1, SMAD3, FOXO3, TCTA, CHIC2, EGFR, CCNF, CDCA4, PLK2, TGFBR2, KRT7, WDR6, JMJD6, PTX3, CRK, ARL4A, NOTCH2NLA,
CDC25B, PLOD2, SOX4, CBR3, MAFF, DDX39A, HOMER1, MARCKS, TIMM9, KRT6B, AURKA

Set: BRD-K04548931_EPIRUBICIN HYDROCHLORIDE_HA1E_6.0_h_10.0_um
